Gene set: CPC005 PC3 24H-ki 8751-10.0
Species: Homo sapiens
Database: Enrichr library LINCS L1000 Chem Pert
Set type: genes differentially expressed after treatment with a drug or compound
Resource: https://clue.io/

Up-regulated or higher (19):
FAM149B1 CD6 CORO1A DMP1 HSPA13 CASP10 ARHGAP35 ARHGAP33 SMC1A GYS1 CAPNS1 PTK2B CDC42EP1 EPOR DOCK6 SHC1 TMEM258 EN1 GLP2R

Down-regulated or lower (7):
- IQCH (IQ motif containing H)
- ANGPT2 (angiopoietin 2)
- PHKA1 (phosphorylase kinase regulatory subunit alpha 1)
- YRDC (yrdC N6-threonylcarbamoyltransferase domain containing)
- ZNF10 (zinc finger protein 10)
- ZFAND5 (zinc finger AN1-type containing 5)
- MLEC (malectin)
